BRD-K19668893
Homo sapiens, Harmonizome dataset LINCS L1000 CMAP Chemical Perturbation Consensus Signatures

Set type: small molecule perturbation
Association: gene-small molecule associations by differential expression of gene following small molecule perturbation
Measurement: gene expression by L1000 assay

Increased expression (82):
- FDPS (farnesyl diphosphate synthase)
- NSDHL (NAD(P) dependent 3-beta-hydroxysteroid dehydrogenase NSDHL)
- INSIG1 (insulin induced gene 1)
- MSMO1 (methylsterol monooxygenase 1)
- LSS (lanosterol synthase)
- ERG28 (ergosterol biosynthesis 28 homolog)
- SCD (stearoyl-CoA desaturase)
- CYP51A1 (cytochrome P450 family 51 subfamily A member 1)
- HSD17B7 (hydroxysteroid 17-beta dehydrogenase 7)
- SQLE (squalene epoxidase)
- GLB1 (galactosidase beta 1)
- FADS1 (fatty acid desaturase 1)
- HMGCS1 (3-hydroxy-3-methylglutaryl-CoA synthase 1)
- RAPSN (receptor associated protein of the synapse)
- DHCR7 (7-dehydrocholesterol reductase)
- FDFT1 (farnesyl-diphosphate farnesyltransferase 1)
- EPHB2 (EPH receptor B2)
- DHCR24 (24-dehydrocholesterol reductase)
- LMAN1L (lectin, mannose binding 1 like)
- TM7SF2 (transmembrane 7 superfamily member 2)
- CARS2 (cysteinyl-tRNA synthetase 2, mitochondrial)
- MVK (mevalonate kinase)
- P4HA2 (prolyl 4-hydroxylase subunit alpha 2)
- GDNF (glial cell derived neurotrophic factor)
- ACAT2 (acetyl-CoA acetyltransferase 2)
- DDC (dopa decarboxylase)
- CDK3 (cyclin dependent kinase 3)
- NKAIN1 (sodium/potassium transporting ATPase interacting 1)
- ZNF250 (zinc finger protein 250)
- CRCT1 (cysteine rich C-terminal 1)
- AOC3 (amine oxidase copper containing 3)
- SLC35F2 (solute carrier family 35 member F2)
- UBFD1 (ubiquitin family domain containing 1)
- LOC100130331 (POTE ankyrin domain family, member F pseudogene)
- SREBF2 (sterol regulatory element binding transcription factor 2)
- PDE6B (phosphodiesterase 6B)
- CD47 (CD47 molecule)
- NOS2 (nitric oxide synthase 2)
- IDI1 (isopentenyl-diphosphate delta isomerase 1)
- MTERF4 (mitochondrial transcription termination factor 4)
- LPIN1 (lipin 1)
- MVD (mevalonate diphosphate decarboxylase)
- ALS2CL (ALS2 C-terminal like)
- SMAD9 (SMAD family member 9)
- INO80D (INO80 complex subunit D)
- ALOXE3 (arachidonate epidermal lipoxygenase 3)
- USP9Y (ubiquitin specific peptidase 9 Y-linked)
- RCAN3 (regulator of calcineurin 3)
- IDH1 (isocitrate dehydrogenase (NADP(+)) 1)
- RET (ret proto-oncogene)
- PANK3 (pantothenate kinase 3)
- HHIPL2 (HHIP like 2)
- AVPR2 (arginine vasopressin receptor 2)
- GALNT8 (polypeptide N-acetylgalactosaminyltransferase 8)
- LDLR (low density lipoprotein receptor)
- BCOR (BCL6 corepressor)
- SSTR2 (somatostatin receptor 2)
- TRAF3IP3 (TRAF3 interacting protein 3)
- AOC4P (amine oxidase copper containing 4, pseudogene)
- GABRB3 (gamma-aminobutyric acid type A receptor subunit beta3)
- NT5M (5',3'-nucleotidase, mitochondrial)
- ADAMTSL2 (ADAMTS like 2)
- MLXIPL (MLX interacting protein like)
- ZNF675 (zinc finger protein 675)
- SRD5A1 (steroid 5 alpha-reductase 1)
- CDKL1 (cyclin dependent kinase like 1)
- TTTY15 (testis expressed transcript, Y-linked 15)
- ELOVL4 (ELOVL fatty acid elongase 4)
- CLGN (calmegin)
- FZD5 (frizzled class receptor 5)
- HS3ST3A1 (heparan sulfate-glucosamine 3-sulfotransferase 3A1)
- MMP24 (matrix metallopeptidase 24)
- ENDOU (endonuclease, poly(U) specific)
- KCNK3 (potassium two pore domain channel subfamily K member 3)
- TGM1 (transglutaminase 1)
- TUBB2B (tubulin beta 2B class IIb)
- RNF167 (ring finger protein 167)
- MYEF2 (myelin expression factor 2)
- SLC22A3 (solute carrier family 22 member 3)
- HMGB3 (high mobility group box 3)
- FGF21 (fibroblast growth factor 21)
- ST8SIA3 (ST8 alpha-N-acetyl-neuraminide alpha-2,8-sialyltransferase 3)

Decreased expression (30):
- TARBP1 (tRNA guanosine 2 -O-methyltransferase TARBP1)
- SLC25A14 (solute carrier family 25 member 14)
- DYNC1I1 (dynein cytoplasmic 1 intermediate chain 1)
- ZNF365 (zinc finger protein 365)
- PROM1 (prominin 1)
- SLC4A4 (solute carrier family 4 member 4)
- GPR22 (G protein-coupled receptor 22)
- FUT9 (fucosyltransferase 9)
- CYP2C9 (cytochrome P450 family 2 subfamily C member 9)
- GAD2 (glutamate decarboxylase 2)
- GFAP (glial fibrillary acidic protein)
- ANXA10 (annexin A10)
- H2AZ2 (H2A.Z variant histone 2)
- SLC12A5 (solute carrier family 12 member 5)
- STMN4 (stathmin 4)
- VPS50 (VPS50 subunit of EARP/GARPII complex)
- VNN1 (vanin 1)
- AHI1 (Abelson helper integration site 1)
- MAN1A2 (mannosidase alpha class 1A member 2)
- SHOX (SHOX homeobox)
- BTBD8 (BTB domain containing 8)
- SERPINA4 (serpin family A member 4)
- DZANK1 (double zinc ribbon and ankyrin repeat domains 1)
- AAK1 (AP2 associated kinase 1)
- OLIG2 (oligodendrocyte transcription factor 2)
- GOLGA8A (golgin A8 family member A)
- PLCB1 (phospholipase C beta 1)
- ETF1 (eukaryotic translation termination factor 1)
- XIC (X chromosome inactivation center)
- DGCR11 (DiGeorge syndrome critical region gene 11)
